Organism: Rattus norvegicus
Source: Enrichr library DrugMatrix
Set type: genes differentially expressed in rat or human cells and tissues after a compound
Resource: https://ntp.niehs.nih.gov/drugmatrix/

Up-regulated or higher (294):
Slc40a1, Cyp1a1, Bnip3l, Acsl4, Pon2, Slc25a25, Gsta2, Afg3l2, Hprt1, Atf3, Dpp4, Nfe2l2, Hrg, Rab6a, Srm, Eif2s1, Btf3, Insig2, Spcs3, Calm2, Mrps35, Rpsa, Gnpnat1, UGT1A6, Alas1,
Klf6, Ccdc47, Uqcrh, Id2, Vdac3, Chordc1, Ugt2b15, Rps6, Slc25a3, Sds, Gclc, Psat1, Lman1, Sec11a, Upb1, Auh, Aadat, Aifm1, Clta, Retreg1, Icam1, Cd14, LOC120102456, RGD1563521, Ppp1r3c,
Cisd1, Slc3a2, Slc22a18, Rack1, Stbd1, Gjb1, Bri3, Pgam1, Emc3, Ifrd1, Ptgr1, Abcc2, Fmo3, Pfkfb1, Snx3, Rpl29, Isyna1, Rps19, Pcca, Rpl32, Ap1ar, Gars1, Ddc, Psma6, Napa,
P4hb, Ces1c, Hspa8, Hadh, Atp5f1a, Ctsl, Ets2, Map2k5, Me1, Enc1, Eef2, Cyp2c6, Rbpms2, Cyp3a23-3a1, Tcp1, Tmem97, Tubb4b, Pdk4, Abcc4, Txn1, Ptpn11, Bcap31, Ndufb5, Rab5if, Cxcl1,
Ndel1, Tmem50a, Snrpel1, Tmed2, CES5, Psmd2, Enpp3, Ftcd, Srxn1, Mrps7, Orm1, Prdx2, Mrps27, Sts, Dus1l, Atp6v1c1, Tacr1, Tmed9, Gstm1, Gsta3, Psmc4, Hmgn1, Snx5, Yars1, Gstt3, Rheb,
Zfp36l1, Glyatl2, Rad23b, Ybx1, Mal2, Cavin3, Ugp2, Jun, Cyp1a2, Chpt1, Ivns1abp, Akr7a3, Nomo1, Sc5d, Clp1, Hspb8, Cr1l, Ptcd3, C17h6orf62-ps1, Mrfap1, Atp5f1c, Bkgd, Gstp1, Cdc50a, Rps8,
Hmgcr, Cyp3a9, Akr1c14, Tmed7, Akr1a1, Tmem150a, Acox1, Fkbp11, Psmd11, Zfp36, Creg1, Pgk1, Rbbp7, Reep6, Jagn1, Fech, Rps3a, Ubl3, Paics, Ak3, Lrpprc, Cyb5a, Mrps18b, Tmed10, Tardbp,
Psma1, Hspa5, Pgrmc1, Canx, Ppa1, Rpl12, Pex13, Tfrc, Nsdhl, Ap2m1, Dynll1, Cand1, Nop9, Btg2, Pcbp1, Comt, Ephx1, Pitpnb, C10h5orf15, Fth1, Ubqln1, Dstn, Gadd45a, Pdia3, Immt,
Ier2, Hsd17b2, Usp14, Hnrnpk, Pdlim1, Tprg1l, Acaa1b, Timcc, Tsku, Clu, Osbpl9, Vmp1, Bag3, Ugdh, Akr1d1, G0s2, Tbce, Agt, Slc22a1, Clpx, Aldh3a2, Kcna2, Serpina10, Rps11, Uso1,
Nudt4, Slc38a2, Ppp4r3a, Ppp2ca, Sec11c, Lamp1, Tat, Ctsc, Hsd17b12, Aox1, Rps5, Gbe1, Gdf15, Pah, Npm1, Rpl21, Sar1b, Chac1, Ube2f, Dusp7, Myc, Atp5po, Pecr, Pon1, Cdv3l1,
Rpl10a, Eci3, Wdr83os, Vdac2, Cyp2c11, Calm3, RGD1564906, Bzw1, Nme2, Hspe1, Pbld1, Mrps16, Herpud1, Rsl1d1, Nqo1, Atp5pb, C1qbp, Fgf2, Tmem205, Selenbp1, Eif5, Havcr1, Serp1, Prps1, Fkbp1a,
Hbs1l, Stap2, Hadhb, Ppcs, Fos, Gclm, Popdc2, Gsr, Sptbn1, G6pc1, Pnpla2, Esd, Manba, Guk1, Gabarap, Lgals8, Abcc3, Slc25a10

Down-regulated or lower (306):
Adtrp, Cxcl12, Cyp3a18, Grhpr, Rpl10, Apoe, Carhsp1, Ypel3, Serpini2, Aif1, Myh9, Eef1b2, Tagln2, Mgst1, Tnfrsf9, Kynu, Csrp1, Rab29, LOC685548, Adh1c, Eif2b4, Tbca, Ibsp, Rbis, Hand1,
Pck1, Rnls, Lamtor2, C1qb, Shmt2, Ttc13, Pttg1ip, Mrps23, Fads1, Swi5, Cdc42, Tmem256, Vps29, Tmem14c, Smad5, Mrps25, Pnp, Nedd4, Ehhadh, Capn15, Arhgef19, Cyp2e1, Apoa2, Atp5mc2, Rhoa,
Churc1, Ang, Selenow, Stat2, Cpb2, Klkb1, Tyrobp, Spp2, Osgin1, Hao2, Use1, Mbl1, Sigmar1, Dram2, C1qa, Serpina11, Itih4, Mdh2, Mgmt, Cdh1, Pigr, Tsc22d1, Cd1d1, Cpn1, LOC100910973,
Vegfa, Apoa5, C2, Ca3, H1f0, Ndufb10, Pkdcc, LOC100125365, Tln2, Vtn, Abi1, Ctss, Alad, Proc, Vps51, Cp, Avpr1a, SULT1C1, RGD1561181, Cth, Secisbp2l, Nlgn2, Furin, Slpi, Fbp1,
Psmb9, Babam2, Bsg, Prdx1, Wfdc2, Apcs, Hmga2, Mrps5, Acaa2, Serpind1, Cideb, Inpp5d, Acadm, Fgb, Atp5mc3, Rpl18, C3, Grpel1, Ethe1, Pemt, R3hdm2, Sult1a1, C4bpb, Acsl1, Slc6a13,
Ctdsp1, Adi1, C4bpa, Stard10, Wbp1l, Khk, Prph, Psmb7, Cfi, Dcxr, Nr0b2, Mcee, Txndc15, Acat1, Hal, Prodh1, Plbd1, Yipf1, Ndufa5, Cd302, Cyp51, Rrbp1, Lamp2, Nedd8, Ubl4a,
Fabp1, Rpl23, Col18a1, Asgr1, Hspb3, F10, Banf1, Psma4, Pxmp2, Rpl39, Cd74, Slc10a1, Stt3b, Selenop, Nrep, Bloc1s5, Mpc1, Stac3, Decr1, Hp, Pdia5, Tmem176a, Lhpp, Lcat, Sod1,
Abcc6, Glul, Serping1, Lipc, Acadvl, Ndufa3, HSD3B, Hacd2, Pgap6, Tram1, Adora3, Lias, Psmc2, Rarres2, Ldhal1, A2m, Flna, Wbp2, Urah, Mtarc2, Abca8a, Fabp7, Mtch2, Psmb10, Ephx2,
Retsat, Smpd1, Prkd3, Anapc11, Rbp1, Fbxw11, Arf5, Gnmt, Ldha, Dpyd, Baat, Fads2, LOC120101643, Serpina3n, Htra1, Vps25, Slc37a4, Apoc1, Dio1, Plbd2, Gk, Rps10, Mtarc1, Scp2, Bola1,
RT1-Da, Plpp3, Serpina3m, Dnase1l3, Lrp1, Fetub, Plac8, Cyp4f6, Pyroxd2, Ccl6, Myd88, Nipsnap3a, F5, Cyp2a2, Cxxc5, Crot, Cdo1, Mgat4b, Sparc, Pgrmc2, Psmb3, Cox5a, Abcb11, RGD1565157, Plg,
Mpst, Ghdc, Dgat2, Slc66a2, Mif, Coq9, Phb2, Alb, Prodh2, Rpl6, Mat1a, Ube2b, Srd5a1, Kmt2b, Reln, Amacr, Hpn, Nipsnap1, Slco2b1, C5h1orf210, Ahcy, Fcna, Igfbp3, Fmo1, Hexa,
C1qc, C9, Apoa1, Anpep, Pklr, Serpina3c, Notch2, Gckr, Rcl1, Tspan12, Itih3, Psmg1, Msrb1, Slc22a7, Uqcc2, Asic3, Asgr2, RGD1565889, Ttn, Trir, Gamt, Rrp7a, Otc, Ndufb8, Nfib,
Ndufs7, Sult2a1, Acadl, Cyp7a1, Psme1, Cept1

Gene list: Zileuton-450 mg/kg in Corn Oil-Rat-Liver-3d
